# rosiglitazone mus musculus gpl1261 control gds4036 chdir

Organism: Mus musculus
Source: Enrichr library Drug Perturbations from GEO 2014
Set type: genes differentially expressed after treatment with a drug or compound
Resource: http://www.ncbi.nlm.nih.gov/geo/

Up-regulated or higher (182):
LOC100503055, Hmgcs1, Apoc1, Igf2, Ndufs7, Cfd, Ccl19, Lpl, Ndufa13, Mmd, Igk, Mdh1, Cyp2e1, Cmbl, Pmp2, Acat2, Usp6nl, Ppp2r5a, Rnf187, Prpf6, Ldha, H2ac19, Itih5, Ecrg4, Ap2a2,
Iscu, Ifi27l2a, Syp, Tac1, Rbp7, Cfap410, Igkv6-23, Rbm3, Gm10335, Alad, Atp5f1c, Gstz1, Acsl1, Mlc1, Atp2a2, Gm17669, BF730541, Wdr7, Tmsb10, Acta1, Nap1l4, LOC100048117, Reep5, Plin4, Ndufa12,
Nnat, Fdft1, Mgp, Dclk1, Pdlim7, Tomm7, Vtn, Dbi, Mt2, Snrpd3, Tkt, Enc1, Ndufv3, Aplp1, Ttc3, Gpm6a, Rpl41, Ncdn, Mpc1, Slc1a2, Rtn1, Tmem223, Ddn, Thrsp, Atp5me,
Prkar1b, Cs, Vdac1, Ndufb11, Mical3, G0s2, Ndufb7, H2-D1, Adam22, Cox8a, Mb, Snap25, Slc35e3, Chchd10, Ppp2r1a, LOC544903, Gpt2, Fmod, Ptprb, Tmem130, Prkaca, Dgkz, H2-L, Nsg2, Adig,
Cox6b1, Ahi1, Ppp3ca, Igkv8-30, Fxyd2, Scd1, Adrm1, Sod1, Agpat2, Tecr, Hspe1, Stab2, Cox5b, Timp4, Mapk10, Gpd1, Ttr, Tmem120a, Plaat3, Aldoc, Ces1d, Chst1, Sdhb, Basp1, Hacd3,
Tnnc2, Gng3, Prph, Alcam, Tspan7, Cidec, Chgb, Rab6b, Syn2, Retn, Id3, Tuba4a, Gm3579, Atp2a1, Rpl27, Cd24a, Sncg, Ttyh1, Trarg1, Ptprd, Adipoq, Ighm, Jakmip1, Tnnt3, Eif3f,
Snurf, Rasgrp1, Ints6, Nherf1, Sephs2, Cdo1, Gnas, Ywhah, Atp2b1, Gabbr1, Lamtor1, Bnip3, Tnni2, Cox7a2, Sfxn5, Insig1, Ncam1, Fasn, Atp1b1, Pon1, Gpat3, Cox8b, Tubb3, Camk2b, Pck1,
Acot7, Snap47, Ndufa3, Sdc1, Mgll, Tppp3, BG862223

Down-regulated or lower (342):
9530053H05Rik, Abca8a, Abca9, Abcd3, Abi3bp, Ackr3, Actn1, Angptl7, Ank, Antxr1, Anxa1, App, Arpc1b, Arpc5, Aspn, Atf5, Atp8b1, Axl, B230219D22Rik, Bag6, BB495006, Bcl2l2, Becn1, Bgn, Bicc1,
Bpgm, Btf3, C1qb, C1qc, C1s1, C3, C4b, C5ar1, Cald1, Calm2, Calu, Camp, Casq2, Ccdc3, Ccdc47, Ccl11, Ccl2, Ccl21b, Ccl6, Ccl9, Cd163, Cd164, Cd209f, Cd34, Cd9,
Cfap298, Chl1, Ckap4, Clcn5, Cldn1, Clec10a, Clec4b1, Clic1, Clic6, Cntd1, Col15a1, Col1a1, Col1a2, Col3a1, Col5a1, Col5a2, Cops9, Cp, Cpxm2, Crip1, Crispld2, Cst3, Ctsb, Ctsl, Cttnbp2nl,
Ctxn3, Cxcl12, Cxcl13, Dcaf12, Dcbld2, Dcn, Ddit4, Ddr2, Dhh, Dleu7, Dock9, Dpep1, Dpp4, Dusp1, Dusp6, Dvl1, Dync1li2, Dynlt1a, Ecm1, Eeig2, Efemp2, Efhd1, Egr2, Eif4a2, Eloc,
Emilin2, Emp3, Entpd2, Ephx1, Esrp2, Etv1, F13a1, Fads2, Fam168b, Fam178b, Fbn1, Fcgrt, Fez2, Fkbp7, Flrt2, Fn1, Folr2, Fosl2, Frmd4a, Fscn1, Fstl1, Fth1, Fxyd6, Fzd2, Gadd45a,
Gas6, Gas7, Gm10052, Gm11847, GM20253, Gm5526, Gm6793, Gpc3, Gpc4, Gpx3, Gsn, Gstm2, Gstm5, Hbb-bs, Hexa, Hmgn1, Hnrnpa1, Hnrnpa2b1, Hnrnpab, Hnrnph1, Hsp90b1, Htra1, Dap, Ifi202b, Ifi30,
Ifitm3, Igfbp4, Igfbp5, Il33, Il6st, Irf2bp2, Itga6, Itgb4, Itgb8, Itsn1, Kank2, Kcnj13, Kctd10, Klhdc2, Lama2, Lamc1, Lamp1, Lcn2, Ldlrad3, Leprot, Lgi4, Lima1, Lmo7, LOC100503721, Loxl2,
Lpar1, Luc7l3, Lum, Ly6a, Ly6c2, Ly6e, Lyz1, Lyz2, Maf, Malat1, Man1a, Map1b, Mapk14, Mapk9, Marcks, Mcpt2, Mdfic, Mela, Mfap3l, Mmp2, Morf4l1, Mpzl1, Myadm, Myl9, Myo1h,
Naca, Nap1l1, Ndrg1, Ndufa9, Neat1, Nedd4, Nefl, Nfatc1, Nfkbia, Ngp, Nid1, Ninj1, Nop53, Npm1, Nr2f2, Nr3c1, Nrep, Nsa2, Ogn, Olfml3, Ostc, P4hb, Paip2, Papss1, Pcnp,
Pcolce, Pdgfra, Pdia3, Pdlim4, Pdzrn3, Peak1, Pfn1, Phf2, Pid1, Pim3, Pisd-ps1, Pla1a, Plxdc1, Ccn3, Ppib, Ppp1r12a, Prelp, Mbp, Pkd2, Procr, Prom1, Pros1, Prrc1, Psip1, Ptch1,
Ptgds, Ptma, Ptpn11, Pura, Pxn, R3hdm4, RAB1, Rap1a, Rarres2, Rcn3, Rer1, Retnla, Rhob, Rhoc, Rhoj, Rnase4, Rnf130, Rpl13a, Rpl17-ps9, Rps13-ps5, Rps2, Rps21, Rps4x, Rps8, S100a11,
Sat1, Scara5, Sdc2, Sdcbp, Sec11a, Secisbp2l, Sema3c, Septin11, Serp1, Serpinb6a, Serpinf1, Serpinh1, Sfrp2, Sfrp5, Sgk1, Spp1, Sh3bgrl, Skp1, Slc12a2, Slc44a1, Slc6a2, Slc6a6, Slco2b1, Smad4, Smarcd2,
Smim48, Smoc2, Snrnp27, Sox9, Spcs2, Spry2, Sptbn1, Srp54c, Srsf1, Srxn1, Ssr3, Stt3a, Stx12, STXBP3A, Stxbp6, Sumo3, Tcf4, Tcn2, Tgfbr2, Tgm2, Thbs1, Thbs4, Timp2, Timp3, Tm4sf1,
Tmed10, Tmed3, Tmem100, Tmem176a, Tpm2, Trak1, Tsnax, Tvp23b, Txnip, Ufc1, Ugdh, Usp7, Vcan, Vim, Wfdc17, Yipf4, Ywhaz

Study: GDS4036
